Organism: Homo sapiens
Source: Enrichr library LINCS L1000 Chem Pert
Set type: genes differentially expressed after treatment with a drug or compound
Resource: https://clue.io/

Up-regulated or higher (134):
AASS, ACVR1, ADCY2, ADSL, AIF1, AKR1B1, AKT1, AMDHD2, ANKRA2, AP3D1, APC, APOO, APOOL, ARHGAP19, ARHGAP22, ARHGEF3, ARHGEF4, ARID5B, ASMTL, ASPH, ATP11A, ATP13A3, ATXN2L, ATXN3, BACE1,
BAP1, BIRC2, BRAP, BTD, CACNA1G, CACNG4, CACNG5, CALU, CCDC106, CCDC144A, CCR9, CD300A, CD40, CDC20, CDC42EP1, CDKN2D, CERS4, CHRNA9, CHUK, CILP, CLDN7, CLEC4A, CLN8, CNPPD1, COLGALT2,
CPD, CST8, CUL9, DGCR11, DHPS, DHRS7, DPT, DYNLT1, DYRK2, EIF3M, EIF4E, EIF4EBP2, EZH2, FBXL12, FCGR3B, FGF5, FLJ42627, FOXG1, G3BP1, GADD45B, GHR, GOLGA2, GPC1, GPR107, GRN,
GSG1, GTF2H3, GUF1, HDC, HDGFL3, HEY1, HLA-DRA, HLF, HNF4G, HNRNPA3, HOMER2, HSD17B11, HTR5A, HUS1, ICA1, ITGA4, ITPR1, JPT2, JUN, KCNJ12, KCNJ3, KIF2C, KIR2DS5, MPC2, NALF2,
NKAPD1, NOP14-AS1, NOSIP, NOX4, NOX5, NR4A3, PAX4, PCGF2, PIK3C3, PLCE1, PLS1, PNMA2, PPARG, PPP1R17, PSMB8, PWP1, RAP1GAP, REG1CP, RNASET2, RPP38, SH3BP5, SND1-IT1, SORBS3, STIMATE, SYK,
TANK, TCP11L1, TIMM50, TKFC, TRIM13, UGT8, UTP14A, WSB1, XPNPEP2

Down-regulated or lower (64):
- AJAP1 (adherens junctions associated protein 1)
- RECK (reversion inducing cysteine rich protein with kazal motifs)
- CRISP3 (cysteine rich secretory protein 3)
- CNIH1 (cornichon family member 1)
- FAP (fibroblast activation protein alpha)
- BAD (BCL2 associated agonist of cell death)
- RIMBP2 (RIMS binding protein 2)
- RRN3 (RNA polymerase I transcription factor RRN3)
- COX7B (cytochrome c oxidase subunit 7B)
- CNOT4 (CCR4-NOT transcription complex subunit 4)
- CRB1 (crumbs cell polarity complex component 1)
- UBE2L6 (ubiquitin conjugating enzyme E2 L6)
- ATP5MJ (ATP synthase membrane subunit j)
- DLX2 (distal-less homeobox 2)
- ANKRD2 (ankyrin repeat domain 2)
- CEP135 (centrosomal protein 135)
- CDKL5 (cyclin dependent kinase like 5)
- SATB1 (SATB homeobox 1)
- CLPX (caseinolytic mitochondrial matrix peptidase chaperone subunit X)
- PHC1 (polyhomeotic homolog 1)
- DAXX (death domain associated protein)
- CPNE6 (copine 6)
- TSPAN4 (tetraspanin 4)
- RXYLT1 (ribitol xylosyltransferase 1)
- ZNF862 (zinc finger protein 862)
- KPLCE (KPRP N-terminal and LCE C-terminal like protein)
- APBA2 (amyloid beta precursor protein binding family A member 2)
- TFDP1 (transcription factor Dp-1)
- OXCT1 (3-oxoacid CoA-transferase 1)
- CTRB2 (chymotrypsinogen B2)
- HPGDS (hematopoietic prostaglandin D synthase)
- GRIN1 (glutamate ionotropic receptor NMDA type subunit 1)
- CABIN1 (calcineurin binding protein 1)
- CD24 (CD24 molecule)
- HROB (homologous recombination factor with OB-fold)
- GABBR1 (gamma-aminobutyric acid type B receptor subunit 1)
- GPR161 (G protein-coupled receptor 161)
- DTNA (dystrobrevin alpha)
- PVR (PVR cell adhesion molecule)
- BNIP3L (BCL2 interacting protein 3 like)
- ASB1 (ankyrin repeat and SOCS box containing 1)
- GATA3 (GATA binding protein 3)
- CRK (CRK proto-oncogene, adaptor protein)
- ARFIP1 (ARF interacting protein 1)
- BTN3A1 (butyrophilin subfamily 3 member A1)
- APOC2 (apolipoprotein C2)
- PAICS (phosphoribosylaminoimidazole carboxylase and phosphoribosylaminoimidazolesuccinocarboxamide synthase)
- ADRA1A (adrenoceptor alpha 1A)
- DKC1 (dyskerin pseudouridine synthase 1)
- CR2 (complement C3d receptor 2)
- C2CD2 (C2 calcium dependent domain containing 2)
- GPATCH3 (G-patch domain containing 3)
- CACNA1I (calcium voltage-gated channel subunit alpha1 I)
- COX7A2 (cytochrome c oxidase subunit 7A2)
- RPL39L (ribosomal protein L39 like)
- RPN1 (ribophorin I)
- ENOPH1 (enolase-phosphatase 1)
- LSR (lipolysis stimulated lipoprotein receptor)
- PCM1 (pericentriolar material 1)
- AOAH (acyloxyacyl hydrolase)
- TIMM17B (translocase of inner mitochondrial membrane 17B)
- TRAPPC6A (trafficking protein particle complex subunit 6A)
- IL27RA (interleukin 27 receptor subunit alpha)
- VAT1 (vesicle amine transport 1)

Set: CPC006 HCC515 24H-tw 37-10.0
